Raltitrexed_HepG2/C3A
Homo sapiens, Harmonizome dataset Tahoe Therapeutics Tahoe 100M Perturbation Atlas

Raltitrexed perturbation in HepG2/C3A cell line (Tahoe Therapeutics)

Set type: drug perturbation
Association: gene-drug perturbation associations by differential expression of gene following drug perturbation
Measurement: gene expression by RNA-seq

Increased expression (100):
SERPINE1, AKAP12, SAMD4A, PLCB1, HIVEP2, SVIL, TNS1, GBE1, FAM107B, FN1, GRB10, PTTG1IP, PLOD2, PEG3, ACTG1, AGAP1, RUNX1, SPTBN1, DSPP, FLNB, ATXN1, PLEC, KRT8, MYH9, LOC112694756,
SMAD3, SORL1, ASPH, BNIP3, NDRG1, ATF3, EPAS1, HSPA8, SRRM2, CHST15, PFKFB3, GFPT1, NEDD9, PPARD, CRIM1, TRIO, SYNE1, ERN1, ARFGEF3, LMCD1, KRT18, FAM13A, FAT1, TCIM, FOXP1,
SPSB1, EEF1A1, VEGFA, GCLC, EIF1, RAD51B, MBNL2, ABTB2, MCL1, NACA, TBC1D22A, SHB, CMIP, JUN, AFF1, CRY1, BRD2, APLP2, NFE2L1, EXT1, STC2, TXNRD1, DHFR, VMP1, DUSP6,
PPP1R15A, IMMP2L, LRRFIP1, ERO1A, PGK1, IGFBP3, SLC2A1, UBR4, ZMIZ1, DCBLD2, PER2, DTNA, KRT23, HDAC4, FLNA, EIF4G3, ACSL5, RERE, PITPNC1, RAI14, BCL2L1, KIAA1217, OPTN, PMM2, ITPR3

Decreased expression (100):
- APOB (apolipoprotein B)
- SERPINA1 (serpin family A member 1)
- IGF2 (insulin like growth factor 2)
- GPC3 (glypican 3)
- APOA2 (apolipoprotein A2)
- TRIM26 (tripartite motif containing 26)
- SERPINA3 (serpin family A member 3)
- ACSL4 (acyl-CoA synthetase long chain family member 4)
- SLC38A2 (solute carrier family 38 member 2)
- EML4 (EMAP like 4)
- A2M (alpha-2-macroglobulin)
- SCD (stearoyl-CoA desaturase)
- TMEM123 (transmembrane protein 123)
- RBM39 (RNA binding motif protein 39)
- TFPI (tissue factor pathway inhibitor)
- VPS54 (VPS54 subunit of GARP complex)
- APOE (apolipoprotein E)
- PABPC1 (poly(A) binding protein cytoplasmic 1)
- LYZ (lysozyme)
- FBF1 (Fas binding factor 1)
- FNDC3B (fibronectin type III domain containing 3B)
- MAN1A1 (mannosidase alpha class 1A member 1)
- RPS24 (ribosomal protein S24)
- MT2A (metallothionein 2A)
- ITGAV (integrin subunit alpha V)
- RPS6 (ribosomal protein S6)
- FTL (ferritin light chain)
- ITIH2 (inter-alpha-trypsin inhibitor heavy chain 2)
- SLC6A14 (solute carrier family 6 member 14)
- PTBP3 (polypyrimidine tract binding protein 3)
- MBNL3 (muscleblind like splicing regulator 3)
- ROBO1 (roundabout guidance receptor 1)
- HSP90AA1 (heat shock protein 90 alpha family class A member 1)
- CPE (carboxypeptidase E)
- HSP90B1 (heat shock protein 90 beta family member 1)
- HIF1A (hypoxia inducible factor 1 subunit alpha)
- CAMK2N1 (calcium/calmodulin dependent protein kinase II inhibitor 1)
- PNRC1 (proline rich nuclear receptor coactivator 1)
- CCL20 (C-C motif chemokine ligand 20)
- CFB (complement factor B)
- MRTFA (myocardin related transcription factor A)
- UBE2D2 (ubiquitin conjugating enzyme E2 D2)
- PEG10 (paternally expressed 10)
- CP (ceruloplasmin)
- C3 (complement C3)
- ATP1A4 (ATPase Na+/K+ transporting subunit alpha 4)
- SDC4 (syndecan 4)
- SOD2 (superoxide dismutase 2)
- PTMA (prothymosin alpha)
- RPLP1 (ribosomal protein lateral stalk subunit P1)
- RPL5 (ribosomal protein L5)
- SESTD1 (SEC14 and spectrin domain containing 1)
- ACSL3 (acyl-CoA synthetase long chain family member 3)
- GNAS (GNAS complex locus)
- UBXN4 (UBX domain protein 4)
- RPS19 (ribosomal protein S19)
- ABCA1 (ATP binding cassette subfamily A member 1)
- GMDS (GDP-mannose 4,6-dehydratase)
- PDGFB (platelet derived growth factor subunit B)
- TAX1BP1 (Tax1 binding protein 1)
- GDF15 (growth differentiation factor 15)
- ERRFI1 (ERBB receptor feedback inhibitor 1)
- RBM25 (RNA binding motif protein 25)
- SCN9A (sodium voltage-gated channel alpha subunit 9)
- MATN3 (matrilin 3)
- APOH (apolipoprotein H)
- EHBP1 (EH domain binding protein 1)
- TM9SF3 (transmembrane 9 superfamily member 3)
- LCOR (ligand dependent nuclear receptor corepressor)
- PLA2G2A (phospholipase A2 group IIA)
- PERP (p53 apoptosis effector related to PMP22)
- ARL6IP1 (ARL6 interacting reticulophagy regulator 1)
- DLC1 (DLC1 Rho GTPase activating protein)
- RPLP2 (ribosomal protein lateral stalk subunit P2)
- RPS2 (ribosomal protein S2)
- NPR2 (natriuretic peptide receptor 2)
- RPS8 (ribosomal protein S8)
- APOC1 (apolipoprotein C1)
- RPL37A (ribosomal protein L37a)
- ITGA1 (integrin subunit alpha 1)
- ZNF207 (zinc finger protein 207)
- ARL5B (ARF like GTPase 5B)
- ARHGAP12 (Rho GTPase activating protein 12)
- RPL12 (ribosomal protein L12)
- VCL (vinculin)
- ARHGAP5 (Rho GTPase activating protein 5)
- TMSB10 (thymosin beta 10)
- HMGA1 (high mobility group AT-hook 1)
- EPCAM (epithelial cell adhesion molecule)
- SLC38A1 (solute carrier family 38 member 1)
- FGG (fibrinogen gamma chain)
- PPP2R5E (protein phosphatase 2 regulatory subunit B'epsilon)
- CST3 (cystatin C)
- ABCA5 (ATP binding cassette subfamily A member 5)
- NRIP1 (nuclear receptor interacting protein 1)
- MALT1 (MALT1 paracaspase)
- MDM2 (MDM2 proto-oncogene)
- UGP2 (UDP-glucose pyrophosphorylase 2)
- PUM2 (pumilio RNA binding family member 2)
- SELENOP (selenoprotein P)
